Organism: Homo sapiens
Source: Enrichr library LINCS L1000 Chem Pert
Set type: genes differentially expressed after treatment with a drug or compound
Resource: https://clue.io/

Up-regulated or higher (30):
- ABHD2 (abhydrolase domain containing 2, acylglycerol lipase)
- ASXL2 (ASXL transcriptional regulator 2)
- C6orf62 (chromosome 6 open reading frame 62)
- CD36 (CD36 molecule (CD36 blood group))
- CD55 (CD55 molecule (Cromer blood group))
- CDK5R1 (cyclin dependent kinase 5 regulatory subunit 1)
- CNOT4 (CCR4-NOT transcription complex subunit 4)
- DUOX2 (dual oxidase 2)
- EIF4B (eukaryotic translation initiation factor 4B)
- EIF5A (eukaryotic translation initiation factor 5A)
- EPHB2 (EPH receptor B2)
- FABP1 (fatty acid binding protein 1)
- FKBP5 (FKBP prolyl isomerase 5)
- GDPD5 (glycerophosphodiester phosphodiesterase domain containing 5)
- HNRNPH1 (heterogeneous nuclear ribonucleoprotein H1)
- HSPA8 (heat shock protein family A (Hsp70) member 8)
- KLF2 (KLF transcription factor 2)
- LAPTM4B (lysosomal protein transmembrane 4 beta)
- MTSS1 (MTSS I-BAR domain containing 1)
- NEBL (nebulette)
- NFATC3 (nuclear factor of activated T cells 3)
- NR2F2 (nuclear receptor subfamily 2 group F member 2)
- NR3C1 (nuclear receptor subfamily 3 group C member 1)
- RHOB (ras homolog family member B)
- SEC22B (SEC22 homolog B, vesicle trafficking protein)
- SLC12A2 (solute carrier family 12 member 2)
- SRGN (serglycin)
- VAMP3 (vesicle associated membrane protein 3)
- WSB2 (WD repeat and SOCS box containing 2)
- YWHAE (tyrosine 3-monooxygenase/tryptophan 5-monooxygenase activation protein epsilon)

Down-regulated or lower (57):
ADGRL2, APP, BEX1, BEX4, CD38, CD44, COLEC12, CPM, DCT, DLK1, EDN1, FBLN1, FBN2, FDX1, FSTL1, GCG, GJA1, GPM6B, GULP1, IGF2BP3, KRT8, LDHB, LIN28A, LPAR1, LRIG1,
LTF, MDK, MEIS2, MME, NANOG, NLRP2, NTS, PEG3, PROM1, RGCC, RND3, S100A14, SCGB1D2, SCGB2A1, SFRP1, SLC4A4, SNAP25, SOD2, SPRY1, SQOR, SST, STXBP6, TACSTD2, TFPI2, TMEM100,
TMSB15A, TOX, TSPAN8, TWIST1, TYRP1, VCAN, ZNF586

Set: LJP006 LNCAP 3H-XMD-1150-0.37
